Gene set: Sivelestat (sodium tetrahydrate)_H4
Species: Homo sapiens
Database: Harmonizome dataset Tahoe Therapeutics Tahoe 100M Perturbation Atlas
Description: Sivelestat (sodium tetrahydrate) perturbation in H4 cell line (Tahoe Therapeutics)
Set type: drug perturbation
Association: gene-drug perturbation associations by differential expression of gene following drug perturbation
Measurement: gene expression by RNA-seq

Increased expression (100):
- HSPA5 (heat shock protein family A (Hsp70) member 5)
- COL6A3 (collagen type VI alpha 3 chain)
- FNDC3B (fibronectin type III domain containing 3B)
- MDM2 (MDM2 proto-oncogene)
- GBE1 (1,4-alpha-glucan branching enzyme 1)
- CANX (calnexin)
- NDRG1 (N-myc downstream regulated 1)
- LDHA (lactate dehydrogenase A)
- GNPDA1 (glucosamine-6-phosphate deaminase 1)
- FAM13A (family with sequence similarity 13 member A)
- HELZ (helicase with zinc finger)
- SMAD3 (SMAD family member 3)
- EGFR (epidermal growth factor receptor)
- HSP90AB1 (heat shock protein 90 alpha family class B member 1)
- CADM1 (cell adhesion molecule 1)
- AHNAK (AHNAK nucleoprotein)
- PKM (pyruvate kinase M1/2)
- ERO1A (endoplasmic reticulum oxidoreductase 1 alpha)
- PLOD2 (procollagen-lysine,2-oxoglutarate 5-dioxygenase 2)
- HSP90B1 (heat shock protein 90 beta family member 1)
- MGAT5 (alpha-1,6-mannosylglycoprotein 6-beta-N-acetylglucosaminyltransferase)
- TTC3 (tetratricopeptide repeat domain 3)
- HSPA9 (heat shock protein family A (Hsp70) member 9)
- HDLBP (high density lipoprotein binding protein)
- P4HB (prolyl 4-hydroxylase subunit beta)
- MACF1 (microtubule actin crosslinking factor 1)
- CXCL8 (C-X-C motif chemokine ligand 8)
- ATXN1 (ataxin 1)
- COPA (coat protein complex I subunit alpha)
- SUCO (SUN domain containing ossification factor)
- NAV2 (neuron navigator 2)
- CALR (calreticulin)
- TRIO (trio Rho guanine nucleotide exchange factor)
- BACE2 (beta-secretase 2)
- NAMPT (nicotinamide phosphoribosyltransferase)
- ATP13A3 (ATPase 13A3)
- TNFRSF10B (TNF receptor superfamily member 10b)
- KCNMA1 (potassium calcium-activated channel subfamily M alpha 1)
- HUWE1 (HECT, UBA and WWE domain containing E3 ubiquitin protein ligase 1)
- SEC31A (SEC31 homolog A, COPII component)
- GFPT1 (glutamine--fructose-6-phosphate transaminase 1)
- MYOF (myoferlin)
- ZCCHC7 (zinc finger CCHC-type containing 7)
- SLC2A1 (solute carrier family 2 member 1)
- YEATS2 (YEATS domain containing 2)
- COL5A1 (collagen type V alpha 1 chain)
- CLTC (clathrin heavy chain)
- MAP4K4 (mitogen-activated protein kinase kinase kinase kinase 4)
- GRB10 (growth factor receptor bound protein 10)
- ANKRD11 (ankyrin repeat domain 11)
- OGA (O-GlcNAcase)
- HOOK2 (hook microtubule tethering protein 2)
- DYNC1H1 (dynein cytoplasmic 1 heavy chain 1)
- P4HA1 (prolyl 4-hydroxylase subunit alpha 1)
- HYOU1 (hypoxia up-regulated 1)
- ANKRD17 (ankyrin repeat domain 17)
- RERE (arginine-glutamic acid dipeptide repeats)
- CALN1 (calneuron 1)
- MYO1B (myosin IB)
- TXNRD1 (thioredoxin reductase 1)
- ABCA1 (ATP binding cassette subfamily A member 1)
- ZNF395 (zinc finger protein 395)
- BNIP3L (BCL2 interacting protein 3 like)
- ZNF841 (zinc finger protein 841)
- MYH9 (myosin heavy chain 9)
- RTN4 (reticulon 4)
- FLNB (filamin B)
- ADAM17 (ADAM metallopeptidase domain 17)
- MEF2A (myocyte enhancer factor 2A)
- ZNF292 (zinc finger protein 292)
- PIK3C2A (phosphatidylinositol-4-phosphate 3-kinase catalytic subunit type 2 alpha)
- SLC2A3 (solute carrier family 2 member 3)
- SEC61A1 (SEC61 translocon subunit alpha 1)
- COPB1 (coat protein complex I subunit beta 1)
- TFG (trafficking from ER to golgi regulator)
- PCBP3 (poly(rC) binding protein 3)
- DST (dystonin)
- SEL1L (SEL1L adaptor subunit of SYVN1 ubiquitin ligase)
- ELL2 (elongation factor for RNA polymerase II 2)
- PABPC1 (poly(A) binding protein cytoplasmic 1)
- FAM219A (family with sequence similarity 219 member A)
- UBE2O (ubiquitin conjugating enzyme E2 O)
- SNX13 (sorting nexin 13)
- BIRC6 (baculoviral IAP repeat containing 6)
- LOXL2 (lysyl oxidase like 2)
- PRELID2 (PRELI domain containing 2)
- EYA1 (EYA transcriptional coactivator and phosphatase 1)
- PPP1R15A (protein phosphatase 1 regulatory subunit 15A)
- DGKD (diacylglycerol kinase delta)
- SEPTIN9 (septin 9)
- FNIP1 (folliculin interacting protein 1)
- PPFIBP1 (PPFIB scaffold protein 1)
- ZFAND3 (zinc finger AN1-type containing 3)
- SPTBN1 (spectrin beta, non-erythrocytic 1)
- PHC3 (polyhomeotic homolog 3)
- SEC24D (SEC24 homolog D, COPII component)
- KDM2A (lysine demethylase 2A)
- ANK2 (ankyrin 2)
- TRA2A (transformer 2 alpha homolog)
- NBAS (NBAS subunit of NRZ tethering complex)

Decreased expression (100):
- VIM (vimentin)
- GAPDH (glyceraldehyde-3-phosphate dehydrogenase)
- NALF1 (NALCN channel auxiliary factor 1)
- TMSB10 (thymosin beta 10)
- MT2A (metallothionein 2A)
- B2M (beta-2-microglobulin)
- HLA-B (major histocompatibility complex, class I, B)
- FN1 (fibronectin 1)
- TPT1 (tumor protein, translationally-controlled 1)
- RPS8 (ribosomal protein S8)
- RPL35A (ribosomal protein L35a)
- SEMA3A (semaphorin 3A)
- PTMA (prothymosin alpha)
- PRSS23 (serine protease 23)
- ZC3HAV1 (zinc finger CCCH-type containing, antiviral 1)
- FTL (ferritin light chain)
- RPLP2 (ribosomal protein lateral stalk subunit P2)
- TPM4 (tropomyosin 4)
- RPL34 (ribosomal protein L34)
- S100A6 (S100 calcium binding protein A6)
- CD44 (CD44 molecule (IN blood group))
- EIF1 (eukaryotic translation initiation factor 1)
- CALD1 (caldesmon 1)
- TGFBI (transforming growth factor beta induced)
- RPL37A (ribosomal protein L37a)
- SERPINE1 (serpin family E member 1)
- CLMP (CXADR like cell adhesion molecule)
- RPS6 (ribosomal protein S6)
- RPS13 (ribosomal protein S13)
- S100A9 (S100 calcium binding protein A9)
- RPL9 (ribosomal protein L9)
- IGF2 (insulin like growth factor 2)
- S100A10 (S100 calcium binding protein A10)
- RPLP1 (ribosomal protein lateral stalk subunit P1)
- SEC61G (SEC61 translocon subunit gamma)
- ACTG1 (actin gamma 1)
- CHCHD2 (coiled-coil-helix-coiled-coil-helix domain containing 2)
- RPS19 (ribosomal protein S19)
- RPS24 (ribosomal protein S24)
- RPS21 (ribosomal protein S21)
- RPL23 (ribosomal protein L23)
- NUCKS1 (nuclear casein kinase and cyclin dependent kinase substrate 1)
- HLA-A (major histocompatibility complex, class I, A)
- HSP90AA1 (heat shock protein 90 alpha family class A member 1)
- TMSB4X (thymosin beta 4 X-linked)
- RPL12 (ribosomal protein L12)
- CCND1 (cyclin D1)
- YWHAB (tyrosine 3-monooxygenase/tryptophan 5-monooxygenase activation protein beta)
- MT1X (metallothionein 1X)
- CBX3 (chromobox 3)
- HMGA1 (high mobility group AT-hook 1)
- CKAP4 (cytoskeleton associated protein 4)
- RPS29 (ribosomal protein S29)
- RPS27A (ribosomal protein S27a)
- TIMP1 (TIMP metallopeptidase inhibitor 1)
- RPL19 (ribosomal protein L19)
- TMEM158 (transmembrane protein 158)
- RPS14 (ribosomal protein S14)
- RPLP0 (ribosomal protein lateral stalk subunit P0)
- RPL28 (ribosomal protein L28)
- STC1 (stanniocalcin 1)
- SEPTIN7 (septin 7)
- CYP1B1 (cytochrome P450 family 1 subfamily B member 1)
- KCNQ5 (potassium voltage-gated channel subfamily Q member 5)
- COXFA4 (cytochrome c oxidase associated subunit FA4)
- PSMA7 (proteasome 20S subunit alpha 7)
- HLA-C (major histocompatibility complex, class I, C)
- GNB1 (G protein subunit beta 1)
- IGFBP5 (insulin like growth factor binding protein 5)
- RPS12 (ribosomal protein S12)
- RPL7A (ribosomal protein L7a)
- CALM1 (calmodulin 1)
- H3-3B (H3.3 histone B)
- ASTN2 (astrotactin 2)
- TIMP3 (TIMP metallopeptidase inhibitor 3)
- RPS11 (ribosomal protein S11)
- RPL11 (ribosomal protein L11)
- CDK14 (cyclin dependent kinase 14)
- NAALADL2 (N-acetylated alpha-linked acidic dipeptidase like 2)
- ITGA2 (integrin subunit alpha 2)
- PXDN (peroxidasin)
- DEK (DEK proto-oncogene)
- MRC2 (mannose receptor C-type 2)
- HMGB1 (high mobility group box 1)
- NAV3 (neuron navigator 3)
- MARCKS (myristoylated alanine rich protein kinase C substrate)
- NAP1L1 (nucleosome assembly protein 1 like 1)
- RPS20 (ribosomal protein S20)
- RPS17 (ribosomal protein S17)
- ASPH (aspartate beta-hydroxylase)
- MYLK (myosin light chain kinase)
- RPL17-C18orf32 (RPL17-C18orf32 readthrough)
- IQCJ-SCHIP1 (IQCJ-SCHIP1 readthrough)
- RPL8 (ribosomal protein L8)
- LMNA (lamin A/C)
- RPL31 (ribosomal protein L31)
- SH3BGRL3 (SH3 domain binding glutamate rich protein like 3)
- SPARC (secreted protein acidic and cysteine rich)
- ITGB1 (integrin subunit beta 1)
- RPL7 (ribosomal protein L7)
